Organism: Homo sapiens
Source: Enrichr library LINCS L1000 Chem Pert
Set type: genes differentially expressed after treatment with a drug or compound
Resource: https://clue.io/

Up-regulated or higher (120):
AASS ABCG1 ABHD17B ACAP1 ACOX3 ACTG1 ADAM17 ADCYAP1 ADIPOR2 AGO1 AKR1B1 AMDHD2 ANGPTL2 APBB1 APOE APOF APOO AQP1 ARHGEF10 ARPP19 ASMTL ATG12 ATP2B1 BABAM2 BAP1
BMP7 BRD4 C11orf71 C1orf54 C1RL CCDC59 CCDC6 CCKBR CCL25 CDK8 CENPE CEP131 CEP68 CEP76 CFH CHD7 CHD8 CHRNG CLU CMC2 CRADD CRAT CRHR1 CRHR2 CTRL
CUL4B CUL5 CX3CR1 CYP4A11 DARS1 DBI DDIT4 DDX4 DKK3 DNAI2 DPM2 EDEM3 EDNRB EGFR EPS8 FAM149B1 FDFT1 FOXF1 FRY GDPD5 GMDS GPR22 GTSE1 HEMK1 HLA-DMA
HLA-DRB4 HNF4G HNRNPAB HOMER2 IGKC IKBKB IKBKE IL13RA1 IL4R INPP5D INVS JPT2 KCNA6 KCNJ12 KERA KLF9 KRT10 LAMB1 LAP3 LCOR LINC01565 MFNG MIA2 NOSIP NPAS1
NRL NUDT21 PMM2 PMP22 PPIL2 PPP2R5B PPP2R5C PRCP PTGES PTMA PWP1 RAC2 ROBO3 SH3BP5 SIGLEC8 SLC37A4 SPICE1 TBC1D1 THAP12 ZKSCAN5

Down-regulated or lower (109):
NOTCH1, CHL1, CEP97, CALCRL, CNOT4, KDSR, HNRNPL, ARTN, ERG, ZMYM2, ZSWIM1, PIN1, CLTA, GAD1, CDC14B, C1orf56, AURKA, HLA-DRA, ITGB4, ATP6V0E1, AMZ2, DLGAP1, AOX1, ZNHIT2, TMEM258,
CALR, ARPP19, CRK, ERG28, HSPA1A, TIMM17B, AMOT, ETF1, IFT122, GAP43, BUB1B, EFCAB14, CDK10, SNCA, ENPP1, ABCC8, APEH, CHERP, ANKRD12, CTRB2, ZYX, NFKB2, USP14, ANXA2P3, CLPX,
KNOP1, TMEM230, FKBP1A, ATXN10, KCND2, CA12, ADSL, ARHGAP28, CIZ1, IFNA2, CD81, CD40, NUP133, ELK4, ELAVL1, GFI1B, DPY19L2P2, ZNHIT6, ATXN7L1, TRIM2, DCK, NOS3, G3BP1, CBFA2T2, BTF3P11,
PPP2R5D, CRISP3, TMT1A, ZNF783, ZNHIT3, ACTL7A, ZSCAN16, EML3, ZXDB, ANKRD1, ZNF79, BID, BATF, RPL39L, DSP, B9D2, DNPH1, ANO10, CDHR1, ABHD2, CPNE3, CCL22, GMNN, SHB, OSM,
H2BC8, GPX1, PIP4K2B, MACF1, ZNF787, TGFBR2, ZXDC, ZSCAN12, SUGCT

Gene list: CPC006 HT29 24H-nsc 23766-160.0
